Organism: Homo sapiens
Source: Harmonizome dataset Tahoe Therapeutics Tahoe 100M Perturbation Atlas
Set type: drug perturbation
Association: gene-drug perturbation associations by differential expression of gene following drug perturbation
Measurement: gene expression by RNA-seq

Increased expression (100):
ITPR2, MCL1, AKAP12, GAPDH, AFF3, MDGA2, WWOX, ERRFI1, MTHFD1L, AEBP2, IFI6, TANC2, PRELID2, GBE1, EIF4G3, ERO1A, AGAP1, KCNMA1, IMMP2L, INTS6, ZSWIM6, POTEF, DOCK5, HMGA2, ATXN1,
PRH1, TPM3, PRKCE, RIMS2, ZCCHC7, PITPNC1, PDLIM5, PDIA3, HERC4, PDE10A, VMP1, PDE4D, EXOC4, SHANK2, ASH1L, FNDC3B, HIVEP2, BNIP3L, WWTR1, EGR1, SCD, HSP90B1, EIF2AK2, LOC102724023, CUX1,
SVIL, HOMER1, TRIM9, SYNE2, GPATCH2L, SETX, EGFR, NLGN1, THSD4, RAB7A, ASAP1, NEK10, P4HB, DIAPH2, HNRNPC, ATP2A2, CSGALNACT1, BRD2, PYGL, VCL, CPNE1, BNC2, FOS, DSPP, SND1,
ERC1, EPAS1, PMEPA1, CACNA1A, ITGA2, MCTP1, RYR3, CACNA2D1, FBXO11, COPA, AGO3, YAP1, RABGAP1L, NPAS2, MBD5, TPM4, C6orf62, STAT3, NBEAL1, CALR, SEMA3C, PLOD2, SUMF1, FMNL2, NRDC

Decreased expression (100):
- TXNRD1 (thioredoxin reductase 1)
- TFPI2 (tissue factor pathway inhibitor 2)
- TMSB10 (thymosin beta 10)
- PABPC1 (poly(A) binding protein cytoplasmic 1)
- MYL12B (myosin light chain 12B)
- RPL37 (ribosomal protein L37)
- RPL12 (ribosomal protein L12)
- RPL26 (ribosomal protein L26)
- RTN4 (reticulon 4)
- TPI1 (triosephosphate isomerase 1)
- RPS21 (ribosomal protein S21)
- RPL35A (ribosomal protein L35a)
- RPS3 (ribosomal protein S3)
- KDM3A (lysine demethylase 3A)
- RPL23 (ribosomal protein L23)
- NAP1L1 (nucleosome assembly protein 1 like 1)
- TRIO (trio Rho guanine nucleotide exchange factor)
- CALM2 (calmodulin 2)
- EEF2 (eukaryotic translation elongation factor 2)
- TM4SF1 (transmembrane 4 L six family member 1)
- DDX5 (DEAD-box helicase 5)
- POLR2A (RNA polymerase II subunit A)
- EIF1 (eukaryotic translation initiation factor 1)
- HSPA5 (heat shock protein family A (Hsp70) member 5)
- RPLP1 (ribosomal protein lateral stalk subunit P1)
- RPS8 (ribosomal protein S8)
- XPO1 (exportin 1)
- PGK1 (phosphoglycerate kinase 1)
- OGA (O-GlcNAcase)
- MYL12A (myosin light chain 12A)
- AHNAK (AHNAK nucleoprotein)
- RBM25 (RNA binding motif protein 25)
- SRGAP1 (SLIT-ROBO Rho GTPase activating protein 1)
- SINHCAF (SIN3-HDAC complex associated factor)
- RPS19 (ribosomal protein S19)
- ZFR (zinc finger RNA binding protein)
- KLF6 (KLF transcription factor 6)
- CALD1 (caldesmon 1)
- GARS1 (glycyl-tRNA synthetase 1)
- RPL5 (ribosomal protein L5)
- CSDE1 (cold shock domain containing E1)
- TOP2A (DNA topoisomerase II alpha)
- RACK1 (receptor for activated C kinase 1)
- NPM1 (nucleophosmin 1)
- PTPRF (protein tyrosine phosphatase receptor type F)
- PHIP (PHIP subunit of CUL4-Ring ligase complex)
- GOLGA4 (golgin A4)
- RPL11 (ribosomal protein L11)
- RPS4X (ribosomal protein S4 X-linked)
- TPT1 (tumor protein, translationally-controlled 1)
- CCND2 (cyclin D2)
- RPL9 (ribosomal protein L9)
- RPS27A (ribosomal protein S27a)
- RPL34 (ribosomal protein L34)
- NACA (nascent polypeptide associated complex subunit alpha)
- RUSC2 (RUN and SH3 domain containing 2)
- CAVIN1 (caveolae associated protein 1)
- RPL37A (ribosomal protein L37a)
- RPLP2 (ribosomal protein lateral stalk subunit P2)
- HMGA1 (high mobility group AT-hook 1)
- MKI67 (marker of proliferation Ki-67)
- RPL32 (ribosomal protein L32)
- MIS18BP1 (MIS18 binding protein 1)
- GADD45A (growth arrest and DNA damage inducible alpha)
- RPS24 (ribosomal protein S24)
- ARL6IP1 (ARL6 interacting reticulophagy regulator 1)
- PRRC2C (proline rich coiled-coil 2C)
- NCAPD2 (non-SMC condensin I complex subunit D2)
- PCNX1 (pecanex 1)
- PPP2R2A (protein phosphatase 2 regulatory subunit Balpha)
- RPLP0 (ribosomal protein lateral stalk subunit P0)
- RB1CC1 (RB1 inducible coiled-coil 1)
- MAP3K2 (mitogen-activated protein kinase kinase kinase 2)
- RPL19 (ribosomal protein L19)
- EIF4A1 (eukaryotic translation initiation factor 4A1)
- SSB (small RNA binding exonuclease protection factor La)
- RAD21 (RAD21 cohesin complex component)
- EIF3A (eukaryotic translation initiation factor 3 subunit A)
- STAT1 (signal transducer and activator of transcription 1)
- RPL8 (ribosomal protein L8)
- H1-0 (H1.0 linker histone)
- MARCHF4 (membrane associated ring-CH-type finger 4)
- TUBB (tubulin beta class I)
- COG5 (component of oligomeric golgi complex 5)
- RPS27 (ribosomal protein S27)
- VDAC1 (voltage dependent anion channel 1)
- BRWD3 (bromodomain and WD repeat domain containing 3)
- ZNF292 (zinc finger protein 292)
- ATP5F1B (ATP synthase F1 subunit beta)
- NCOR1 (nuclear receptor corepressor 1)
- RPL17-C18orf32 (RPL17-C18orf32 readthrough)
- TNPO3 (transportin 3)
- WSB1 (WD repeat and SOCS box containing 1)
- NOP58 (NOP58 ribonucleoprotein)
- RNF169 (ring finger protein 169)
- EML4 (EMAP like 4)
- EPN2 (epsin 2)
- PPP2R5E (protein phosphatase 2 regulatory subunit B'epsilon)
- YBX3 (Y-box binding protein 3)
- TAX1BP1 (Tax1 binding protein 1)

Gene list: Vinblastine (sulfate)_NCI-H23
Vinblastine (sulfate) perturbation in NCI-H23 cell line (Tahoe Therapeutics)
